Organism: Homo sapiens
Source: Enrichr library RNA-Seq Disease Gene and Drug Signatures from GEO
Set type: genes differentially expressed between conditions of a GEO RNA-seq study
Resource: http://www.ncbi.nlm.nih.gov/geo/

Up-regulated or higher (497):
AARS1, ABCA1, ABCC3, ABCG1, ABI3BP, ACADVL, ACKR1, ACP5, ACTN1, ADA2, ADCY1, ADCY8, ADCY9, ADD2, ADIRF, ADORA3, ADRM1, AEBP1, AHNAK, AHNAK2, AK1, AK4, AKR1A1, AKR1B1, AKR7A2,
ALKBH7, ALOX5AP, ANGPTL4, ANK2, ANKRD30BL, ANO6, ANOS1, ANXA11, ANXA2, ANXA5, ANXA6, AP1B1, APBA2, APLN, APLNR, APMAP, APOC1, APOE, AQP1, AQP4, ASAH1, ASAH2B, ATF4, ATP1A1, ATP1A3,
ATP1B1, ATP2B2, ATP5F1B, ATP5MC2, ATP5PD, ATP6AP1, ATP6V0D1, ATP6V1A, ATP6V1B2, ATP6V1F, B2M, B4GAT1, BCAN, BCL6, BHLHE40, BSCL2, C11orf96, C1QA, C1QB, C1QC, C1R, C1S, C3, C3AR1, C4A,
C4B, CADPS, CALM3, CAMKK1, CAMTA1, CAPG, CAPN2, CAPS, CCND2, CCR1, CD14, CD37, CD4, CD44, CD53, CD63, CD68, CD74, CD81, CD82, CD9, CDKN1A, CEBPA, CFL1, CH17-472G23,
CHI3L1, CHI3L2, CHIT1, CHPF, CHST6, CLCN4, CLIC1, CLIP2, CLSTN2, CLSTN3, CLU, CNBP, CNN3, CNTNAP1, CNTNAP3B, COL5A3, COL8A2, CORO1A, COX5B, COX6A1, COX6B1, COXFA4, CPE, CPLX2, CPM,
CPT2, CPVL, CRYAB, CSF1R, CSKMT, CSRNP1, CSRP1, CST3, CTSB, CTSC, CTSD, CTSH, CTSS, CTSZ, CXCR4, CYBB, CYFIP1, CYP27A1, DACT3, DAD1, DBI, DCHS2, DCLK1, DDAH2, DDR2,
DDX3X, DENND2D, DHRS3, DKC1, DKK3, DNAJB1, DNER, DNM1, DNM1P47, DPP7, DYNLT1, EEF1A2, EFEMP1, EIF3CL, EIF4A1, EIF4A2, EMILIN1, EML2, EMP3, ENO1, ENO2, ENTREP1, EPB41L1, EPDR1, ESYT1,
FABP5, FAHD2B, FAU, FBXO2, FBXO9, FCER1G, FCGR2B, FCGR2C, FCGR3A, FCGRT, FLNC, FLOT1, FPR3, GABARAPL1, GAD1, GALNT15, GANAB, GAPDH, GEM, GFAP, GFPT2, GLB1, GLIS3, GLRX, GM2A,
GOLGA2, GPI, GPNMB, GPS1, GPX1, GPX4, GRN, GSTK1, GYG2, H2AC19, H2AZ1, H4C5, HAGH, HAVCR2, HCLS1, HEXA, HEXB, HILPDA, HINT1, HK1, HK2, HLA-A, HLA-C, HLA-DMA, HLA-DMB,
HLA-DOA, HLA-DPA1, HLA-DPB1, HLA-DQB1, HLA-DRA, HLA-DRB1, HLA-DRB3, HLA-DRB4, HNRNPF, HNRNPUL2-BSCL2, HRNR, HS3ST2, HSPA6, HSPB8, HSPH1, IFI30, IGF2R, IGFBP6, INA, ISCU, ITGA3, ITGAX, ITGB2, ITM2C, JUN,
KCNA2, KCNAB2, KCNE4, KCNMA1, KRTCAP2, LAPTM5, LCP1, LDHA, LGALS1, LGALS3, LGMN, LILRA4, LIMK2, LIPA, LONRF2, LRP1, LRPAP1, LRRC55, LSP1, LTF, LY86, LYZ, MAN1C1, MAOB, MAP1A,
MAP2, MAPRE3, MARS1, MATN2, MCF2L2, MDH1, MIF, MLF2, MMP14, MOAP1, MRC2, MRPL51, MRPS6, MS4A4A, MS4A6A, MS4A7, MT3, NAA38, NAIP, NAPB, NCDN, NCS1, NDUFA13, NDUFB1, NDUFS8,
NEDD8, NEFH, NEFL, NEFM, NGRN, NLRP1, NME2, NPC2, NRSN1, NRXN3, NSF, NUPR1, OAZ1, OLR1, OSBPL10, P3H2, PADI2, PARK7, PCDHB4, PCDHGA10, PDE4DIP, PDPR, PDXP, PEG3, PEPD,
PFKFB2, PFKFB3, PFKP, PGK1, PGM2L1, PHB2, PHF24, PHGDH, PIK3AP1, PKM, PLCG2, PLCXD3, PLD3, PLLP, PLTP, PLXNB1, PNMA2, PPEF2, PPFIA1, PPIA, PRDX2, PRDX5, PRKCB, PSAP, PSAT1,
PSMB4, PTAFR, PTCH2, PTCHD1, PTGDS, PTGR3, PTGS1, PTPRC, PTPRZ1, RABAC1, RAMP1, RAN, RANBP3L, RIMBP3, RIMBP3C, RNASET2, RNH1, RP11-1035H13, RP11-1070B7, RP11-887P2, RPL10, RPL15, RPL23, RPL27A, RPL32,
RPL35A, RPL36, RPL37A, RPL41, RPL8, RPL9, RPLP2, RPS11, RPS12, RPS14, RPS16, RPS19BP1, RPS2, RPS25, RPS3, RPS6KA1, RPSA, RTN1, S100A4, S100A6, S1PR3, SAMD13, SARS1, SASH3, SBSPON,
SCG2, SCN1A, SCN8A, SCPEP1, SDHA, SELENBP1, SELPLG, SERPINA3, SERPINA5, SERPING1, SIGLEC8, SLC12A5, SLC1A5, SLC22A17, SLC29A1, SLC2A3, SLC2A5, SLC37A2, SLC38A2, SLC39A14, SLC3A2, SLC5A3, SLC6A5, SLC7A2, SLCO3A1,
SMARCD3, SNAP25, SNHG33, SOAT1, SOD1, SOD2, SPARC, SPP1, SREBF1, SSPN, ST6GAL1, STARD7, STMN2, SUMO3, SV2C, SYN2, SYT1, SYT2, TAF1D, TAGLN2, TAGLN3, TBXAS1, TENM4, TGFBI, THBS2,
THY1, TIMP2, TJP2, TLR2, TMC5, TMEM107, TMEM130, TMEM132E, TMEM14C, TMEM176B, TMEM255A, TMOD1, TNC, TPI1, TPPP3, TPST1, TRAPPC3, TREM2, TRIM47, TRMT112, TSPAN3, TSPAN6, TTI2, TUBB, TUBB2A,
TYROBP, UBAP2L, UBR4, UCHL1, UFC1, UQCR11, UQCRC1, UQCRQ, UROD, VAMP1, VAT1, VIM, VSNL1, VWA5A, WDR6, WFS1, YIPF4, YWHAG, YWHAH, ZNF160, ZNF354B, ZNF75A

Down-regulated or lower (494):
ABAT, ABCA2, ABCA8, ABCB1, ABCG2, ABLIM1, ABR, AC006509, ACTG1, ADAM15, ADCYAP1R1, ADD1, ADD3, ADGRF5, ADIPOR2, AGTPBP1, AHCYL1, AIF1L, AKAP9, AKT3, ALDH6A1, ALDOC, AMER2, AMFR, ANK3,
ANKRD40, ANLN, AP000769, APLP1, APOD, APOLD1, APP, ARAP2, ARHGAP21, ARHGAP35, ARHGAP5, ARHGEF12, ARNT2, ARPP19, ARRDC4, ASH1L, ASPNAT, ATM, ATP1A2, ATP1B2, ATP2A2, ATP5F1A, ATP8A1, ATRX, B3GAT1,
BAALC, BCAS1, BCL2L2, BLTP1, BMPR2, BRWD1, BTBD9, C14orf132, C6orf62, CABLES1, CADM1, CALM1, CALM2, CALN1, CALR, CARNS1, CASC3, CAVIN1, CCDC88A, CCNL1, CD47, CD93, CDC42BPA, CDC42BPB, CDC42EP4,
CDH5, CDR1, CEP350, CGNL1, CHD9, CKB, CLASP2, CLDN5, CLDND1, CLIC4, CNNM2, CNP, CNTN1, CNTN2, COBLL1, COL1A2, COL4A1, CPD, CRYBG3, CSDE1, CTDSP2, CTNNA3, CTNNB1, DAAM2, DCN,
DDIT4, DDX5, DDX6, DEPP1, DHCR24, DLC1, DNAJA1, DNMT3A, DOCK1, DOCK5, DOCK7, DOCK9, DPYSL2, DST, DTNA, DYNC1H1, DYNC1LI2, DYNLL2, EDIL3, EDNRB, EEF1A1, EEF2, EFCAB14, EIF4EBP2, ENHO,
ENPP2, EPAS1, EPS15, ERBIN, ERC1, ERMN, ESYT2, ETS2, FADS1, FAM107A, FAM168A, FAM168B, FARP1, FAT3, FBXL5, FCGBP, FCGR2A, FDFT1, FEZ1, FGF1, FGF23, FGFR3, FLNA, FLNB, FLT1,
FMNL2, FN1, FRYL, FTH1, FTL, FUT9, GABBR1, GAN, GASK1B, GBP1P1, GJA1, GLRX5, GLUD1, GLUL, GMFB, GNA12, GNAO1, GNAQ, GNB1, GOLM2, GPCPD1, GPM6B, GPR37L1, GPRC5B, GSN,
GTF2I, GTF2IP4, HAPSTR1, HBB, HEG1, HEPACAM, HERC2P2, HERC2P3, HERC2P9, HINT3, HIP1R, HIPK2, HIPK3, HNRNPA1, HNRNPU, HOOK3, HSP90AA1, HSP90AB1, HSP90B1, HSPA1B, HSPA4, HSPA8, HYCC2, IFI44L, IFI6,
IGF1R, IGFBP5, IL6ST, IRAG1, IRF2BPL, ITGA6, ITGAV, ITGB1, ITGB8, ITM2A, ITPKB, ITPRID2, JAG1, JCAD, KANK1, KAT7, KCNJ16, KCNJ2, KCTD12, KIF1A, KIF1B, KIF1C, KIF5B, KIF5C, KMT2C,
KTN1, LAMA2, LANCL1, LCMT2, LIFR, LIMCH1, LMO2, LPAR1, LPAR4, LRP2, LRP4, MACF1, MAFF, MAG, MAGI2, MAN2A1, MAP4, MAP4K4, MAPK4, MAPK9, MAVS, MBNL2, MBP, MCL1, MIB1,
MIR9-1HG, MLC1, MLEC, MLLT3, MOBP, MOG, MPRIP, MRFAP1, MSI2, MT-ATP6, MT-ATP8, MT-CO1, MT-CO2, MT-CO3, MT-CYB, MT-ND1, MT-ND2, MT-ND3, MT-ND4, MT-ND4L, MT-ND5, MT-ND6, MT1F, MTATP6P1, MTCO1P12,
MTND1P23, MTND2P28, MTND4P12, MTRNR2L1, MTRNR2L10, MTRNR2L11, MTRNR2L12, MTRNR2L6, MTRNR2L8, MTSS2, MTURN, MTUS1, MVB12B, MYH9, MYORG, NABP1, NACC2, NAP1L1, NAP1L4, NCALD, NCAN, NDRG1, NDRG2, NDST1, NEBL,
NEDD4L, NEDD9, NEGR1, NFE2L1, NFIA, NFIX, NTRK2, NUCKS1, NUDT3, OGA, OGFRL1, OSBPL1A, PABPC1, PACS2, PAIP2B, PAQR6, PAQR8, PBXIP1, PCDH9, PCM1, PDGFRB, PDXK, PDZD2, PEA15, PECAM1,
PEX5L, PHLPP1, PICALM, PIK3C2A, PIK3R1, PIP4K2A, PITPNC1, PKP4, PLCD3, PLEC, PLEKHB1, PLEKHH1, PLP1, PODXL, PPP2R2C, PREX2, PRKACB, PRKAR1A, PRKCA, PRRC2B, PRRG3, PSD2, PTMA, PTP4A2, PTPN11,
PTPRB, PTPRD, PTPRG, PTTG1IP, PURA, QDPR, QKI, RAB12, RAB30, RAC1, RALGAPA1, RAPGEF5, RASSF2, RBM39, RGS5, RHOB, RNF213, RO60, RP11-217O12, RP11-325O24, RP11-777B9, RPL13, RPL18A, RPL21, RPL23A,
RPL3, RPL38, RPL3P4, RPL4, RPL9P8, RPS18, RPS23, RPS6, RPS6KA2, RPS8, RTN4, RXRA, S100B, SACK1A, SASH1, SCARB2, SCD, SCD5, SCRN1, SDC3, SDC4, SEC14L1, SECISBP2L, SELENOP, SEMA3G,
SEMA4D, SERINC1, SESN3, SETD7, SF3B1, SH3PXD2A, SHISA6, SHTN1, SIAE, SKP1, SLC14A1, SLC16A1, SLC1A2, SLC2A1, SLC44A1, SLC4A4, SLC6A11, SLC7A1, SLC7A11, SLCO1A2, SMG1, SNX19, SON, SORT1, SOX11,
SPAG9, SPARCL1, SPEN, SPOCK2, SPTAN1, SPTBN1, SREBF2, SRGAP2, STAG2, STMN1, STOM, STON1, SUGT1, SYNE1, SYNE2, SYNJ2, TACC1, TAOK1, TBC1D12, TBC1D4, TCF4, TF, TFRC, TGFBR2, TGM2,
THSD4, TIMP3, TJP1, TLN1, TM4SF1, TMEM144, TMEM245, TMSB4X, TNIK, TNS1, TNS3, TP53INP2, TPT1, TRAK2, TRIM13, TRIM2, TRIP12, TRPM3, TSC22D1, TTLL7, TTYH1, TUBA1A, TULP4, TXNIP, UBC,
UBE2W, UGT8, USP22, USP8, UTRN, VCAN, VPS13C, VWF, WASF2, WDFY3, WNK1, ZBTB20, ZCCHC24, ZEB2, ZMIZ1, ZNF106, ZNF638, ZNF664, ZNG1C

Set: ALS (Familial) Whole lumbar Spinal Cord GSE52946
Study: GSE52946
